FOXL2NB
Homo sapiens, CM4AI KOLF21J CRISPRi Gene Perturbation Atlas, Harmonizome

Up-regulated genes (235):
ABCA13, ABCA8, ABCD2, ABRA, ADGRA1, ADGRG4, AIPL1, AKNA, AKR1C2, ALDOA, ANKRD22, ANKRD30B, ANKRD34A, ANXA13, APOC4, AQP6, ASB10, BECN1, C1QTNF9B, CA9, CABP4, CALM2, CBLN3, CCDC152, CCDC83,
CCDC87, CCN3, CCR10, CD19, CD274, CD80, CD8A, CDH6, CDHR4, CDON, CEP78, CFAP157, CHD2, CIB3, CIMIP2B, CIMIP3, CLCA1, CLDN11, CLDN9, COMMD7, CRB1, CRHR1, CRYBA1, CST1, CTSD,
CXCL14, CXCR4, CYP4A22, DEFB109B, DEFB123, DERPC, DKK1, DMBT1, DMTN, DOK2, ELAVL4, EPGN, EPO, ERC1, ERI1, EXOG, F2RL2, FAM90A24, FGF17, FIMP1, FLI1, FNDC7, FOXD4L1, FOXI2, FREM1,
GABRA6, GARRE1, GCM1, GCM2, GCNT3, GDF7, GGT5, GIPC3, GJD2, GLOD5, GLYATL3, GPAT2, GPR149, GPR35, GPR61, GPR83, GRAMD4, H4C12, HDAC5, HDAC7, HIGD2B, HMX2, HNF1B, HNRNPH1, HOPX,
IFNAR1, IFNL2, IFNL4, IGFL2, IL17REL, IL40, IQCF3, IRAG2, ISCA2, KCNA1, KCNJ9, KCTD1, KIF5B, KISS1, KPNA1, KRT78, KRT86, LBX2, LCN12, LGALS14, LOC124903317, LRRC71, LY6G6D, MAF1, MAGED4,
MAN1A2, MBOAT4, MCEE, MED7, MKRN3, MPI, MTM1, MTMR7, MYH7, MZB1, NAT2, NCR3, NPAS2, NPDC1, NR2C1, NUPR1, OR14A2, OR2AG1, OR4D9, OR51B5, OR52I2, OR56B2, OR5V1, ORM2, P2RX2,
PCDHB11, PCDHB12, PCDHGC4, PCP2, PDE7B, PECAM1, PEMT, PIPOX, PITX2, PITX3, PLB1, PLCD4, PNOC, POU2F2, PPP1R2B, PPY, PRICKLE1, PSG3, PTGDR2, PTH1R, PTTG2, RAET1E, REEP3, RHEX, RIC8B,
RNF148, RNF224, RNF225, ROPN1L, RPP38, RXFP2, SBNO2, SCGN, SCIN, SCRT1, SCRT2, SFMBT2, SH2D6, SIGLEC1, SIX6, SKOR1, SLC15A2, SLC16A13, SLC37A1, SLC6A20, SLC6A5, SLX4, SMDT1, SMIM17, SMR3B,
SOST, SPDYC, SPINK9, SPRN, SQOR, STXBP6, SYNE3, SYT7, TAS1R2, TAS2R41, TCHH, TDRD10, TESC, THOC2, TIMM10B, TMPRSS11F, TNFSF10, TPBGL, TPTE, TREM2, TRIM77, TSSC4, TTC22, TTC38, UBE2L6,
UGT2B7, UPK3A, WDR90, WWP1, YWHAQ, ZAR1, ZNF195, ZNF248, ZNF534, ZNF717
